# Busulfan_CHP-212

Organism: Homo sapiens
Source: Harmonizome dataset Tahoe Therapeutics Tahoe 100M Perturbation Atlas
Set type: drug perturbation
Association: gene-drug perturbation associations by differential expression of gene following drug perturbation
Measurement: gene expression by RNA-seq

Busulfan perturbation in CHP-212 cell line (Tahoe Therapeutics)

Increased expression (100):
VCL IGF2 GAPDH VIM TOP2A EXT1 PCBP2 STAT3 SLIT2 HSP90AA1 HILPDA IGFBP3 DKK2 KDM2A SMURF2 MYO1E BICD1 LPP HNRNPU EGR1 PTPRM ASH1L MRTFA TPM1 PSD3
DSTN PLOD2 PCM1 MYH9 ZSWIM6 MACF1 WAC PLEKHA5 PTPRD ERBIN NFAT5 PRKCA ARID4B MCL1 TIMP3 RIGI SBF2 POTEF RAD51B TPM4 ZC3HAV1 YWHAZ RBPJ THSD4 LOC102724023
HSP90B1 IMMP2L RAB7A PACS1 PDLIM5 LINGO2 NFKB1 CTNND1 APLP2 TRA2A HELZ PITPNC1 DCAF6 ASPH LIMA1 CNTN4 RABGEF1 CRH TOP1 NPM1 PDE4D EXOC4 HOMER1 TIMP2 FBXO11
ANXA2 PITPNB NALF1 ARIH1 BPTF FLT1 PDE10A PPM1D PICALM EIF2AK2 RAD23B RGS5 STXBP4 TLE4 HNRNPA1 CCND1 PPP4R2 SETBP1 MYOF HNRNPC GON4L USP34 GLS2 IARS1 ADGRB3

Decreased expression (100):
- DDX1 (DEAD-box helicase 1)
- SYT1 (synaptotagmin 1)
- SCN9A (sodium voltage-gated channel alpha subunit 9)
- FMN1 (formin 1)
- CDH10 (cadherin 10)
- SOS1 (SOS Ras/Rac guanine nucleotide exchange factor 1)
- COL1A1 (collagen type I alpha 1 chain)
- TRIB2 (tribbles pseudokinase 2)
- PTMA (prothymosin alpha)
- NAMPT (nicotinamide phosphoribosyltransferase)
- TPST1 (tyrosylprotein sulfotransferase 1)
- RPS24 (ribosomal protein S24)
- DSCAM (DS cell adhesion molecule)
- LIMCH1 (LIM and calponin homology domains 1)
- COL3A1 (collagen type III alpha 1 chain)
- PELI1 (pellino E3 ubiquitin protein ligase 1)
- NREP (neuronal regeneration related protein)
- GBE1 (1,4-alpha-glucan branching enzyme 1)
- CSDE1 (cold shock domain containing E1)
- RPL4 (ribosomal protein L4)
- LGR5 (leucine rich repeat containing G protein-coupled receptor 5)
- HIF1A (hypoxia inducible factor 1 subunit alpha)
- HAND2 (heart and neural crest derivatives expressed 2)
- MDM2 (MDM2 proto-oncogene)
- CADM2 (cell adhesion molecule 2)
- TPT1 (tumor protein, translationally-controlled 1)
- AOPEP (aminopeptidase O (putative))
- NUFIP2 (nuclear FMR1 interacting protein 2)
- PABPC1 (poly(A) binding protein cytoplasmic 1)
- DDX56 (DEAD-box helicase 56)
- ADGRG6 (adhesion G protein-coupled receptor G6)
- HSPA5 (heat shock protein family A (Hsp70) member 5)
- NRIP1 (nuclear receptor interacting protein 1)
- CD36 (CD36 molecule (CD36 blood group))
- MAP1B (microtubule associated protein 1B)
- ZFC3H1 (zinc finger C3H1-type containing)
- FKBP10 (FKBP prolyl isomerase 10)
- CCDC57 (coiled-coil domain containing 57)
- GOLGA4 (golgin A4)
- RPL38 (ribosomal protein L38)
- RPL23 (ribosomal protein L23)
- GNA13 (G protein subunit alpha 13)
- ATF6 (activating transcription factor 6)
- TBX2 (T-box transcription factor 2)
- CDK6 (cyclin dependent kinase 6)
- HMBOX1 (homeobox containing 1)
- YEATS2 (YEATS domain containing 2)
- ZMYM2 (zinc finger MYM-type containing 2)
- HNRNPK (heterogeneous nuclear ribonucleoprotein K)
- RERE (arginine-glutamic acid dipeptide repeats)
- RPS12 (ribosomal protein S12)
- PRRC2C (proline rich coiled-coil 2C)
- SBNO1 (strawberry notch homolog 1)
- DPH6 (diphthamine biosynthesis 6)
- AKAP12 (A-kinase anchoring protein 12)
- TRIO (trio Rho guanine nucleotide exchange factor)
- ANKRD10 (ankyrin repeat domain 10)
- SLC38A1 (solute carrier family 38 member 1)
- ANKRD12 (ankyrin repeat domain 12)
- PPP6R3 (protein phosphatase 6 regulatory subunit 3)
- CSNK1D (casein kinase 1 delta)
- ETNK1 (ethanolamine kinase 1)
- AHNAK (AHNAK nucleoprotein)
- RPL17-C18orf32 (RPL17-C18orf32 readthrough)
- CCAR1 (cell division cycle and apoptosis regulator 1)
- HAS2 (hyaluronan synthase 2)
- MAP3K1 (mitogen-activated protein kinase kinase kinase 1)
- SMARCC1 (SWI/SNF related BAF chromatin remodeling complex subunit C1)
- DCAF7 (DDB1 and CUL4 associated factor 7)
- ERRFI1 (ERBB receptor feedback inhibitor 1)
- YWHAE (tyrosine 3-monooxygenase/tryptophan 5-monooxygenase activation protein epsilon)
- UBE2D2 (ubiquitin conjugating enzyme E2 D2)
- RPL35A (ribosomal protein L35a)
- PHF20 (PHD finger protein 20)
- CTNNB1 (catenin beta 1)
- PHOX2B (paired like homeobox 2B)
- DDX17 (DEAD-box helicase 17)
- PCNP (PEST proteolytic signal containing nuclear protein)
- MEIS2 (Meis homeobox 2)
- SH3BP5 (SH3 domain binding protein 5)
- RPS17 (ribosomal protein S17)
- FNDC3B (fibronectin type III domain containing 3B)
- RBBP6 (RB binding protein 6, ubiquitin ligase)
- XPO1 (exportin 1)
- IGF1R (insulin like growth factor 1 receptor)
- C1orf21 (chromosome 1 open reading frame 21)
- NCAM2 (neural cell adhesion molecule 2)
- ANGPT1 (angiopoietin 1)
- STK17A (serine/threonine kinase 17a)
- VPS13B (vacuolar protein sorting 13 homolog B)
- KMT2C (lysine methyltransferase 2C)
- PCBP3 (poly(rC) binding protein 3)
- FRMD4A (FERM domain containing 4A)
- PRKRIP1 (PRKR interacting protein 1)
- UBE2O (ubiquitin conjugating enzyme E2 O)
- TUBB (tubulin beta class I)
- TBCK (TBC1 domain containing kinase)
- AUTS2 (activator of transcription and developmental regulator AUTS2)
- SEPTIN2 (septin 2)
- NUDT3 (nudix hydrolase 3)
